# LJP005 HA1E 24H-mitoxantrone-1.11

Organism: Homo sapiens
Source: Enrichr library LINCS L1000 Chem Pert
Set type: genes differentially expressed after treatment with a drug or compound
Resource: https://clue.io/

Up-regulated or higher (127):
- A2M (alpha-2-macroglobulin)
- ABCA1 (ATP binding cassette subfamily A member 1)
- ABCB6 (ATP binding cassette subfamily B member 6 (LAN blood group))
- ABCG1 (ATP binding cassette subfamily G member 1)
- ACTA2 (actin alpha 2, smooth muscle)
- ADH1B (alcohol dehydrogenase 1B (class I), beta polypeptide)
- ANKRA2 (ankyrin repeat family A member 2)
- APOC1 (apolipoprotein C1)
- BLCAP (BLCAP apoptosis inducing factor)
- BTG2 (BTG anti-proliferation factor 2)
- C6orf62 (chromosome 6 open reading frame 62)
- CAB39 (calcium binding protein 39)
- CAMK2N1 (calcium/calmodulin dependent protein kinase II inhibitor 1)
- CCL4 (C-C motif chemokine ligand 4)
- CCND2 (cyclin D2)
- CCND3 (cyclin D3)
- CD36 (CD36 molecule (CD36 blood group))
- CD44 (CD44 molecule (IN blood group))
- CD55 (CD55 molecule (Cromer blood group))
- CD9 (CD9 molecule)
- CDKN1A (cyclin dependent kinase inhibitor 1A)
- CEBPB (CCAAT enhancer binding protein beta)
- CES1 (carboxylesterase 1)
- CES2 (carboxylesterase 2)
- CLCA2 (chloride channel accessory 2)
- CLU (clusterin)
- COL3A1 (collagen type III alpha 1 chain)
- CPE (carboxypeptidase E)
- CXADR (CXADR cell adhesion molecule)
- CXCL13 (C-X-C motif chemokine ligand 13)
- CXCL9 (C-X-C motif chemokine ligand 9)
- CXCR4 (C-X-C motif chemokine receptor 4)
- CYB561 (cytochrome b561)
- DACH1 (dachshund family transcription factor 1)
- DDB2 (damage specific DNA binding protein 2)
- DST (dystonin)
- DUSP14 (dual specificity phosphatase 14)
- DUSP6 (dual specificity phosphatase 6)
- DYRK3 (dual specificity tyrosine phosphorylation regulated kinase 3)
- EGR2 (early growth response 2)
- ENPP2 (ectonucleotide pyrophosphatase/phosphodiesterase 2)
- EPAS1 (endothelial PAS domain protein 1)
- ETS2 (ETS proto-oncogene 2, transcription factor)
- ETV5 (ETS variant transcription factor 5)
- FABP4 (fatty acid binding protein 4)
- FAS (Fas cell surface death receptor)
- FBP1 (fructose-bisphosphatase 1)
- FDXR (ferredoxin reductase)
- GALE (UDP-galactose-4-epimerase)
- GLUL (glutamate-ammonia ligase)
- GM2A (ganglioside GM2 activator)
- GPR37 (G protein-coupled receptor 37)
- H2BC12 (H2B clustered histone 12)
- H2BC5 (H2B clustered histone 5)
- HECA (HECA ribonucleoprotein granule regulator)
- HES1 (hes family bHLH transcription factor 1)
- HLA-B (major histocompatibility complex, class I, B)
- HLA-C (major histocompatibility complex, class I, C)
- HLA-F (major histocompatibility complex, class I, F)
- HLA-G (major histocompatibility complex, class I, G)
- HSD11B1 (hydroxysteroid 11-beta dehydrogenase 1)
- HSD17B6 (hydroxysteroid 17-beta dehydrogenase 6)
- HSP90B1 (heat shock protein 90 beta family member 1)
- IER5 (immediate early response 5)
- IFI27 (interferon alpha inducible protein 27)
- IGHM (immunoglobulin heavy constant mu)
- IL13RA2 (interleukin 13 receptor subunit alpha 2)
- IL1B (interleukin 1 beta)
- INHBB (inhibin subunit beta B)
- INPP1 (inositol polyphosphate-1-phosphatase)
- ITGB4 (integrin subunit beta 4)
- KCNJ2 (potassium inwardly rectifying channel subfamily J member 2)
- KRT14 (keratin 14)
- KRT17 (keratin 17)
- KRT5 (keratin 5)
- KYNU (kynureninase)
- LGALS3 (galectin 3)
- MAF (MAF bZIP transcription factor)
- MAOA (monoamine oxidase A)
- MCOLN1 (mucolipin TRP cation channel 1)
- MDM2 (MDM2 proto-oncogene)
- MMP12 (matrix metallopeptidase 12)
- MTUS1 (microtubule associated scaffold protein 1)
- PCDH17 (protocadherin 17)
- PDE2A (phosphodiesterase 2A)
- PEG3 (paternally expressed 3)
- PER2 (period circadian regulator 2)
- PHLDA1 (pleckstrin homology like domain family A member 1)
- PIK3R3 (phosphoinositide-3-kinase regulatory subunit 3)
- PLAAT4 (phospholipase A and acyltransferase 4)
- PLVAP (plasmalemma vesicle associated protein)
- PMAIP1 (phorbol-12-myristate-13-acetate-induced protein 1)
- POLG2 (DNA polymerase gamma 2, accessory subunit)
- PPM1D (protein phosphatase, Mg2+/Mn2+ dependent 1D)
- PRNP (prion protein (Kanno blood group))
- PTN (pleiotrophin)
- RAD51C (RAD51 paralog C)
- RALGDS (ral guanine nucleotide dissociation stimulator)
- RAP1GAP (RAP1 GTPase activating protein)
- RB1CC1 (RB1 inducible coiled-coil 1)
- RETREG2 (reticulophagy regulator family member 2)
- RGS5 (regulator of G protein signaling 5)
- RSRP1 (arginine and serine rich protein 1)
- RUNX3 (RUNX family transcription factor 3)
- SAT1 (spermidine/spermine N1-acetyltransferase 1)
- SCPEP1 (serine carboxypeptidase 1)
- SELENOP (selenoprotein P)
- SEPTIN4 (septin 4)
- SERPINB5 (serpin family B member 5)
- SESN1 (sestrin 1)
- SFN (stratifin)
- SNAI2 (snail family transcriptional repressor 2)
- SOX9 (SRY-box transcription factor 9)
- SPARCL1 (SPARC like 1)
- TAP1 (transporter 1, ATP binding cassette subfamily B member)
- TGIF1 (TGFB induced factor homeobox 1)
- THBD (thrombomodulin)
- TIGAR (TP53 induced glycolysis regulatory phosphatase)
- TIMP1 (TIMP metallopeptidase inhibitor 1)
- TMEM158 (transmembrane protein 158)
- TOB1 (transducer of ERBB2, 1)
- TP53I3 (tumor protein p53 inducible protein 3)
- TP63 (tumor protein p63)
- TRIM22 (tripartite motif containing 22)
- UBE3B (ubiquitin protein ligase E3B)
- VSNL1 (visinin like 1)
- ZMAT3 (zinc finger matrin-type 3)

Down-regulated or lower (82):
- PAX8 (paired box 8)
- RBM3 (RNA binding motif protein 3)
- FAM171A1 (family with sequence similarity 171 member A1)
- PLK1 (polo like kinase 1)
- BICC1 (BicC family RNA binding protein 1)
- SLC7A1 (solute carrier family 7 member 1)
- CYP1B1 (cytochrome P450 family 1 subfamily B member 1)
- TNFRSF11B (TNF receptor superfamily member 11b)
- FXYD2 (FXYD domain containing ion transport regulator 2)
- HNRNPD (heterogeneous nuclear ribonucleoprotein D)
- MRPL12 (mitochondrial ribosomal protein L12)
- PYCR1 (pyrroline-5-carboxylate reductase 1)
- ANXA7 (annexin A7)
- KIF23 (kinesin family member 23)
- KDELR3 (KDEL endoplasmic reticulum protein retention receptor 3)
- TM9SF3 (transmembrane 9 superfamily member 3)
- CXCL8 (C-X-C motif chemokine ligand 8)
- VCL (vinculin)
- PAICS (phosphoribosylaminoimidazole carboxylase and phosphoribosylaminoimidazolesuccinocarboxamide synthase)
- TBL1XR1 (TBL1X/Y related 1)
- AMD1 (adenosylmethionine decarboxylase 1)
- KDELR2 (KDEL endoplasmic reticulum protein retention receptor 2)
- QPRT (quinolinate phosphoribosyltransferase)
- TNFAIP2 (TNF alpha induced protein 2)
- PDZK1IP1 (PDZK1 interacting protein 1)
- XBP1 (X-box binding protein 1)
- CXCL12 (C-X-C motif chemokine ligand 12)
- DLGAP5 (DLG associated protein 5)
- SEPTIN11 (septin 11)
- POLE2 (DNA polymerase epsilon 2, accessory subunit)
- CAPZA2 (capping actin protein of muscle Z-line subunit alpha 2)
- FADS1 (fatty acid desaturase 1)
- MARCKS (myristoylated alanine rich protein kinase C substrate)
- CDH2 (cadherin 2)
- SPON1 (spondin 1)
- TUBB (tubulin beta class I)
- FSTL1 (follistatin like 1)
- TPM1 (tropomyosin 1)
- EGF (epidermal growth factor)
- VCAN (versican)
- EPRS1 (glutamyl-prolyl-tRNA synthetase 1)
- LAMC1 (laminin subunit gamma 1)
- LOX (lysyl oxidase)
- U2AF1 (U2 small nuclear RNA auxiliary factor 1)
- EIF5A (eukaryotic translation initiation factor 5A)
- IMPA2 (inositol monophosphatase 2)
- JCHAIN (joining chain of multimeric IgA and IgM)
- SFRP1 (secreted frizzled related protein 1)
- TBC1D4 (TBC1 domain family member 4)
- BIN1 (bridging integrator 1)
- LAMB1 (laminin subunit beta 1)
- MELK (maternal embryonic leucine zipper kinase)
- LMNB1 (lamin B1)
- HMGCS1 (3-hydroxy-3-methylglutaryl-CoA synthase 1)
- SRSF3 (serine and arginine rich splicing factor 3)
- NME4 (NME/NM23 nucleoside diphosphate kinase 4)
- ABCC4 (ATP binding cassette subfamily C member 4 (PEL blood group))
- TFPI2 (tissue factor pathway inhibitor 2)
- MATN2 (matrilin 2)
- RPL22 (ribosomal protein L22)
- COL9A3 (collagen type IX alpha 3 chain)
- HOXA10 (homeobox A10)
- SYNCRIP (synaptotagmin binding cytoplasmic RNA interacting protein)
- CENPF (centromere protein F)
- TFF1 (trefoil factor 1)
- ANXA6 (annexin A6)
- PKIG (cAMP-dependent protein kinase inhibitor gamma)
- TFF3 (trefoil factor 3)
- ALDH1A1 (aldehyde dehydrogenase 1 family member A1)
- RBPMS (RNA binding protein, mRNA processing factor)
- PAPOLA (poly(A) polymerase alpha)
- UCHL1 (ubiquitin C-terminal hydrolase L1)
- AP2B1 (adaptor related protein complex 2 subunit beta 1)
- VCAM1 (vascular cell adhesion molecule 1)
- CNN3 (calponin 3)
- NR2F2 (nuclear receptor subfamily 2 group F member 2)
- HNRNPDL (heterogeneous nuclear ribonucleoprotein D like)
- MGLL (monoglyceride lipase)
- NETO2 (neuropilin and tolloid like 2)
- SLC3A1 (solute carrier family 3 member 1)
- GLDC (glycine decarboxylase)
- PDLIM2 (PDZ and LIM domain 2)
